Organism: Mus musculus
Source: Enrichr library TF Perturbations Followed by Expression
Set type: genes differentially expressed after knockdown, knockout, mutation or overexpression of the named gene
Resource: http://www.ncbi.nlm.nih.gov/geo/

Up-regulated or higher (257):
Selenop, Lgals3, Rps20, Adgrg7, Lamtor4, Plin2, Rps29, Ptprj, Tubb1, Htr2a, Vwf, Cd53, C3ar1, Nqo1, Ctsc, Cmtm3, Isoc1, Mapk6, Rpl28, Cd38, Cd84, Atp2c1, Prdx1, Sell, Npy,
Fcer1g, Prr13, Rmrp, Kdm7a, Lyn, Ppbp, Taf9b, Tmem243, Gda, NR1I4, Ctss, Lcn2, Hpse, Ehd3, Slc7a11, Rps18, Blvrb, Gp5, Itgb2, Thbs1, Emilin2, Lipa, Mef2a, Ifitm2, Tmem126a,
Tgfbi, Rap1b, Ilk, Krr1, Ifi30, Trappc1, Pbx1, Mea1, Il6st, MT2A, Tyrobp, Nrp1, Olfm4, Rpl35, Slamf1, Gfi1b, Rab10, Nt5e, Fyb1, Wdr83os, Pdlim1, Crip1, Rpl39, Bscl2, Mmp8,
Psap, Sri, Osbpl9, Ltf, Vcan, Rn7sk, Pygl, Smim3, Mir223, Grn, Lrrc8b, Gclm, Septin11, Alad, Parvb, Slc14a1, Anxa1, Plscr1, Mef2c, S100a6, Cd164, Malat1, Rps23, Milr1, Pilra,
Spint1, Serpinb2, Nlk, Snap23, Lrp1, Selenow, Tmsb4x, Dnph1, Csf2rb, Rpl37, Pld4, Chchd10, Rpl31, Naaa, Rras, Tpt1, Treml1, Rpl36a, Erbin, Pdlim5, Zeb2, B2m, Rgs18, Sfxn3, Bmp2k,
Nr1i3, Ubash3b, Slc6a4, Asns, Plekho1, Clec5a, Dapp1, Atp5mc2, Antxr2, Fn1, Adgrg1, Kcnk6, Cd34, F2r, Samhd1, Shisa5, Prkar2b, Timp3, Cd33, Gp9, Itgam, Rpl21, Tbc1d8, Tpm4, Adpgk,
App, Lilrb4a, Atp1a3, Itga6, Mknk1, Rps7, Ctsl, Itgb3, Cst3, Slc2a3, Rpl35a, Pla2g7, Rps15, Emc2, Fpr1, Gstk1, Cat, Esyt1, Prkca, S100a1, Cxcr2, Aldoa, Mmp9, F2rl2, Plbd1,
Ccn3, Mpl, Mgst1, Penk, Sord, Cox11, Plpp2, Pgd, Msr1, Rps11, Tmem123, Papss2, Adam8, Ly96, Mfsd2b, Fth1, F5, Dhrs1, Asnsd1, Myadm, Lims1, Sh3glb1, Yif1b, Psmb3, Alox5ap,
Fxyd5, Psenen, Prkcq, Grb10, Cd52, Rsu1, Eef1b2, Pf4, Plek, Tcf7l2, Ifitm1, Sh3bgrl, Nt5dc2, Rpl38, Pitpna, Txnip, Plxnc1, Soat1, Zfpm1, CSF2RBP1, Ubl5, Zswim6, S100a10, Tmem184c, Btg1,
Ifnar2, Slc11a1, Srxn1, Man2b2, Acp3, LILRB1, Peg10, Rgs10, Anxa5, Dap, Cd180, Lpl, Bin2, Il36g, Hp, Creg1, Laptm5, Nrgn, Csf1r, Atp5if1, Itga2b, Spp1, Smpdl3a, Clec2d, Pkm,
Cap1, Ifitm3, Cds2, Grina, Serp1, Uba52, Polr2k

Down-regulated or lower (279):
Gid4, Dhcr24, Phf2, H3c2, Cdk2ap1, B4galt6, Cd81, Map2k4, Abhd5, Aven, Furin, Stard10, Top2b, Ptpmt1, Myb, Fdps, Commd3, Ppp6r1, Clec12a, Ide, Elovl5, Prpf8, Topbp1, Hdac3, Htra2,
Tmed3, Gyg1, Smyd2, Cenpv, Gstm1, Prrc2b, Nono, Pde6d, Gpx1, Exosc8, Ankrd52, Lpcat1, Gna12, Ubqln1, Eif4h, Nup210, Ifngr1, Cd177, Pop4, Poldip2, Ubap2, Otub1, Mlf2, Tbc1d22b, Tfdp1,
Vps26b, RNA28S5, Kdelr1, Washc3, Slc25a3, H2ac15, H3c11, Psmb5, Ldha, Lbr, Mpo, Selenot, Psma3, Orm1, Cdc27, Nr2f6, Bace1, H2ac25, Hyou1, Trappc3, Cyp11a1, Mast2, Cltb, Cd93, Slc48a1,
Elavl1, Zdhhc18, Srsf2, Surf4, Prg2, Rogdi, Zcrb1, Mybbp1a, Tmem97, Dennd5a, Tmem50b, Cst7, Slc7a5, Srm, Smarce1, Mgrn1, Man1c1, Nt5c3b, Tiam1, Ppic, Nedd4, H4c4, Aff4, Eif4g1, Hsf1,
Ptpn7, Slc25a39, Slc7a8, Sod1, Cers2, Sec24b, Dag1, Tuba4a, Dicer1, Cct6a, Pcbp2, Lrp8, Cstb, Etfb, Nabp2, Ssr2, Acer3, Vamp8, Ccl3, Ndst1, H2ac13, Lpgat1, Mpp1, Rnf187, Tmx4,
Pdcd6ip, Dgat2, Sh3bp1, Ccnb2, Chpt1, Clcc1, Cytip, Plk1, Tbc1d20, Gnb1, Kcmf1, Vps4a, Ldlrap1, Trim28, Ergic1, Sigmar1, Gapt, Ndufc2, Usp10, Epx, Rbbp7, Adgrg3, H3c3, Nup50, Crtc2,
Larp1, Atp6v1g1, H3c6, Fbxw5, Polr2f, Grsf1, Rab31, Vdac1, Rpia, Emd, Xbp1, Zmiz2, Hmgn2, Xpo6, Arsb, H2bc8, Agpat2, Sgpp1, Rps27l, Hspa8, Elovl1, Vars1, Cdc25a, Ahcy, Pak1,
Tmem147, Cacybp, Cse1l, Arhgdia, Mrpl3, Ext2, Gca, Gak, Plac8, Pom121, Akt1, H2ac21, Prdx6, Desi1, Elane, H3c10, Ube2j1, Cers5, Ube2r2, Nacc1, Ppp1ca, Tbc1d9b, Ei24, Hdc, H2bc7,
Mknk2, Ttc7b, Fasn, Zmynd11, Cdk1, H2bc6, Mrc1, Gmps, Acaa2, Glo1, Atp5mc3, Slc25a4, Ppp2cb, Mta1, Npepl1, Gria3, Cers4, Rrm2, Ndfip1, Zc3h7b, H1f2, Dstn, Nkg7, Prkar2a, Hspd1,
Mlx, Ahcyl1, Ranbp1, Stk16, Idh2, Scamp1, Syce2, Actn4, P4hb, Arl2bp, Dipk1b, Msantd3, Acot7, Selenon, Abca2, Ms4a3, S100a9, Pcbp1, Igfbp4, Cdca7, Lipg, Cdk4, Pgp, Abl1, Cyfip2,
Cpne3, Ubap2l, H2ax, Syngr2, H2ac4, Ctsg, Drg1, Cln6, Fbxl17, H2ac7, Nae1, Hsd11b1, Srpk1, Gatd1, H1f0, Tcea1, Hint1, Cldn25, Uri1, Terc, Tle5, Lrrc41, Ndufv2, Far2, Tcf12,
Ada, H2bc14, Gata2, Plxnd1

Gene list: ZFX KO MOUSE GSE52416 CREEDSID GENE 1472
Study: GSE52416
